# LJP006 HEPG2 24H-QL-X-138-10

Organism: Homo sapiens
Source: Enrichr library LINCS L1000 Chem Pert
Set type: genes differentially expressed after treatment with a drug or compound
Resource: https://clue.io/

Up-regulated or higher (127):
ABCC3 ABHD4 AGO2 AGTR1 AKR1C3 ANXA1 AREG ARID4B ATF1 ATF3 BCL10 BIRC2 BTG1 CAPN2 CASC3 CCN1 CCN2 CD9 CDKN2A CHD9 CHIC2 CLEC2B CSRNP2 DCP1A DDX21
DDX52 DNMBP DST DUSP6 EGFR EGR1 EGR3 ELL2 EPAS1 EPS8 F2RL1 FBXO28 FOSL1 GADD45A GADD45B GALC GEM GNG11 GPX2 HES1 HLA-DQA1 HTATIP2 IER2 IER3 INPP1
IRS2 ISG20 ITGA6 ITPRID2 KLF10 KLF7 KLF9 KPNA4 KYNU LIMA1 LRP10 MAFF MAFG MBNL1 MBNL2 MCL1 MEX3C MIR22HG MT1E MT1H MYC NQO1 NR4A2 NR4A3 NRIP1
NT5E NUP58 PALLD PAWR PDGFA PDGFC PDLIM5 PHLDA1 POLD4 PSPC1 PTHLH PTP4A1 RAB4A RAPGEF2 RB1CC1 RBM47 RHOF RIOK3 RNMT SDC4 SEH1L SERPINE1 SLC30A1 SLC35F2 SMAD3
SOX4 SOX9 SPAG9 SQSTM1 STX1A SWAP70 SYNJ2 TENT5A TFPI TGFBR2 TGIF1 TM4SF1 TM4SF4 TNFRSF12A TOMM34 TRIB1 TRIO TSC22D2 TXNRD1 UBR4 VAPA VEGFA VPS37B WDR43 WEE1
YRDC ZMYM2

Down-regulated or lower (176):
CEBPA, DHFR, MCAM, CETN2, PYCR1, LYZ, SPARC, DBI, CCNG1, MS4A6A, GALNT12, HSPA8, IFIT1, EIF2S3, ASNS, SPP1, MYH10, HSPB1, DES, MAGED1, IFI30, DHRS2, MCM6, TSPAN6, PHGDH,
GINS1, DLK1, IDH1, EBP, TPM1, EIF4EBP1, MAOB, MSMO1, BLNK, AGT, PDIA6, EIF5A, IDH2, PEBP1, CHST15, HIRA, B3GNT1, LTF, PXMP2, PCLAF, LMNB1, TM7SF2, IFITM2, CYP4B1, MAP2K6,
TMSB15A, HCAR3, MYLK, ITM2C, FOLR1, CSTA, PRDX2, UNG, RGS1, ALOX5, MAGEH1, HADH, LIPA, IFITM3, PDE4DIP, PDIA4, PRUNE2, SLPI, FDFT1, IFI44, TNNC1, EHMT2, PGM1, ADI1, TK1,
KRT4, RNASET2, MCM3, SLC25A1, PCP4, PPP1R3C, GNAS, PMM2, CARHSP1, AP2S1, NR2F1, HSPA1A, SOX11, SDC2, KDELR3, NUCB2, SSR1, C14orf132, ALDH5A1, CHEK2, GDPD5, RARRES2, QPRT, HSD17B4, MPZL2,
SERPINA1, STMN1, TUBB, PSME1, TMEM97, ISOC2, CADM1, RPA1, SERPINH1, HSP90B1, EMP2, NREP, CLIC3, OLFML3, SFTPA2, DAG1, KLK12, MYCBP, HBB, IGL, MCM5, ABCC6, SCD, CFB, LSS,
ABCG2, FGFR4, CTSH, CCL20, MATN2, HMGCS1, ASS1, NUPR1, EGFL6, REEP1, IFITM1, PDIA3, SCARB1, DPYSL2, FABP5, DHCR7, LGR5, TTC3, S100A7, ALOX5AP, PSMG1, SKP2, COL1A2, NME4, CD24,
SNRNP25, DHCR24, NQO2, MME, CSRP1, CYBB, IGFBP5, FDPS, PAFAH1B3, ANXA6, LIG1, OBSL1, PEG3, DEFB1, GINS2, SQLE, P4HB, PI3, ALDOC, UCP2, ABAT, DDIT4, ENPP2, OLFM4, IMPA2,
PAPSS2
